PSMD1
Homo sapiens, Harmonizome dataset LINCS L1000 CMAP CRISPR Knockout Consensus Signatures

proteasome (prosome, macropain) 26S subunit, non-ATPase, 1. The 26S proteasome is a multicatalytic proteinase complex with a highly ordered structure composed of 2 complexes, a 20S core and a 19S regulator. The 20S core is composed of 4 rings of 28 non-identical subunits; 2 rings are composed of 7 alpha subunits and 2 rings are composed of 7 beta subunits. The 19S regulator is composed of a base, which contains 6 ATPase subunits and 2 non-ATPase subunits, and a lid, which contains up to 10 non-ATPase subunits. Proteasomes are distributed throughout eukaryotic cells at a high concentration and cleave peptides in an ATP/ubiquitin-dependent process in a non-lysosomal pathway. An essential function of a modified proteasome, the immunoproteasome, is the processing of class I MHC peptides. This gene encodes the largest non-ATPase subunit of the 19S regulator lid, which is responsible for substrate recognition and binding. Alternatively spliced transcript variants have been found for this gene.[provided by RefSeq, Jul 2010] (NCBI Entrez Gene Database, 5707)

Link: https://ncbi.nlm.nih.gov/gene/5707
Set type: gene perturbation
Association: gene-gene associations by differential expression of gene A following perturbation of gene B
Measurement: gene expression by L1000 assay

Increased expression (249):
MLLT11 AKR1C1 UCHL1 AKR1C2 AKR1C3 CLU HSPB8 PIR ABHD4 AKR1B10 LGALS8 CXCL14 SLC7A11 S100A9 S100A7 GPX3 GCLM SCGB2A2 HMOX1 CRYAB TCN1 CXCL8 LTF LCN2 CXCL5
S100A8 EPHX1 PSMD2 HSPA1A S100P GABARAPL1 ME1 WFS1 MCUR1 CD36 AQP3 TP63 TUBA4A IDE LORICRIN CLEC2B SCGB1D2 TUBB2A SQSTM1 CXCL2 GLA PHF1 MAN2B1 SCPEP1 TALDO1
CYB5R1 GSR TNFSF10 PSMD11 LYPD3 KLHL21 CTSD SERPINB5 RPS4Y1 KRT5 BLVRB NQO2 TRIM29 BLMH TIMP4 GULP1 FABP4 ALDH3A1 KRT6A KRT10 UFD1 NFE2L1 PSMD12 CALML3 SRGN
NDRG1 PRDX1 PDZK1IP1 RIT1 C3 MIR22HG DCUN1D4 PLTP PDGFD KRT14 VCP MFAP3L GPC3 AIM2 CLTB MSRB1 TGFBR3 ACOT13 PSMD4 HBD VAMP1 KRT2 GPX2 CX3CR1 GLRX
UCP2 MAST4 ASNS REXO2 STK17A CBR3 EPB41L3 NID1 RRP12 GBE1 ABCA8 MAP4K4 ANXA7 HEY1 G6PD KRT1 CSTA TSPAN7 DCLK1 BHLHE41 KCTD9 MAP1LC3B PCSK1N SYNM PI3
IL6 NQO1 PSMD1 SLC7A5 DNAJB6 PERP PSAP GOLT1B TTC39A IFRD1 PFN2 ELAC2 LRP4 FGFR1 G0S2 SOD1 ARPP19 VWF ATF3 CTH MATN2 TUBB2B SERPINB2 PSMC2 CFD
PSMC4 BAG3 APOD TGFBI QPCT RTN1 C1S ADRM1 NPC1 UBA6 CALCA DEPP1 GPR137B ASPH ATG2A PSMC1 AQP1 CALML5 CRABP1 ECI2 AP1G1 ENTPD4 DRC9 PSMD14 KRT6B
PSME4 PLIN1 PGRMC1 YBX3 ALOX5AP ABCG2 CYP1B1 ABCF3 CDKN1A GHITM LRP8 PHKB ABCB6 PSMA7 DEFB4A PDGFRL ADIPOQ CLCC1 VPS35 PRG2 S100A12 NXT2 NAP1L2 NAMPT BMP7
GJA1 PSMB2 TMEM255A SSR1 VLDLR FASTKD5 CDKN1C NRCAM OGA TSPYL2 GLRX2 UBR4 CLC SPAG9 NEAT1 RABEP2 BSCL2 NTRK2 SLC18A1 ADAM28 LTBP2 MAP7D1 PITRM1 KDM5D ABCC2
GABPB1 SCGB2A1 MINK1 BTG3 ZC3H12A GRN ELL2 SERPINI1 GCNT3 CXCL3 CIDEC JAG1 ZW10 PRKAA1 TSPAN13 PSAT1 DSG1 GNG11 CDSN CLIC2 RRAGC GADD45A BHMT2 LCE2B

Decreased expression (248):
KRT19, LUM, IFITM1, IFITM3, IFITM2, AUTS2, CDC42EP3, TIA1, WEE1, EGR1, MYBL1, SORL1, ANXA3, LY6E, COL3A1, KIF20A, KRCC1, ANXA4, SOX11, ADO, H2AC25, XYLT1, H1-0, CDC20, SKP2,
IRS2, IL1RAP, BIK, COMP, SRSF6, ENC1, PDGFC, CCNA2, PRKCB, KRT7, ATP5MC2, SH3BP4, CRYBG1, NR2F1, HES1, TIMP1, AREG, MEIS1, PHLDA1, POSTN, INSIG1, CDCA4, RRAS2, SULF1, STEAP1,
PPIC, ARID4A, OXA1L, PALLD, EGR2, LIMA1, HSD17B6, SPIN1, COL1A2, MAGEA3, CD9, IMPDH2, TIMM9, CPNE1, FZD5, RAB20, ID2, FAM3C, IGF2BP3, FBP1, THBS1, SORBS2, ZNF22, RGS10, DPYD,
OBI1, DCPH1, ST6GAL1, RNF41, GPSM2, CXCR4, ADCY1, GOLPH3, THBS2, PMS1, RAD51C, ATF1, CAMKK2, PODXL, ADNP, LGALS4, FUT9, SRD5A1, COL15A1, STARD13, TMT1A, ELF3, NT5E, SPON1, NPY,
RAMP1, UBE2N, GPRC5A, FMO3, ROCK2, MYD88, NEK2, YWHAH, TIPRL, TOMM20, KRT18, RPL10, KRAS, SPRY2, MGAT2, TCF7L2, NCK1, SIPA1L1, LTA4H, FLRT3, SHMT2, UAP1, ERLIN1, ZNF318, MRPL19,
ZCCHC14, SEPTIN11, CLDN7, FAM120A, DRAM1, KRT8, LMO3, IRS1, RACGAP1, LGALS1, PPP3CA, ANKRD28, LRIG1, ST6GALNAC5, TSEN2, PBX1, CLEC11A, ADORA2B, GABRP, MTCL1, LETMD1, DLGAP5, RPIA, UBE2C, MICAL2,
MXRA5, PRSS23, GPR37, C9, F5, TRAF5, UGP2, GSE1, PUM2, CD58, NUCKS1, HILPDA, PRSS12, NETO2, CDK13, FBXL14, NBEA, ISG15, CBR4, DNMBP, INTS6, HNRNPH3, SDC4, MXRA7, SUCLG2,
COPZ1, EXPH5, SIRT3, FRY, SLC35E2B, TARBP1, NRGN, CARHSP1, SLC27A5, ING3, ADGRE5, CYP2E1, IER2, TGM2, RBFOX2, SHTN1, PDE6D, OAS2, ELOVL6, CAB39, HSD11B1, TSPAN4, TLE1, GADD45B, PPFIBP2,
WFDC1, VAMP5, AHCY, R3HDM2, CDK5R1, SIGMAR1, GANAB, C2CD5, PRR16, CAD, MSLN, EIF3M, ZBED2, ARPC5, RMND1, KATNBL1, NUP37, SPATS2L, DHRS1, GBA1LP, NUP133, FBXO21, NTM, TRAM2, SORD,
ZMIZ1, EPB41L4B, NDUFA5, NUSAP1, ETHE1, MMP11, PLS1, HOXB6, MAGEA12, TMEM158, TPX2, PAN2, TMCC1, TRIM14, TMEM131L, CA9, PDP1, SLC38A4, CD52, MPV17, ANPEP, ZNF395, ACTA2
